estrogen GSE48927 mcf7:196
Homo sapiens, Enrichr library MCF7 Perturbations from GEO

Study: GSE48927
Set type: genes differentially expressed in MCF7 cells after a perturbation
Resource: http://www.ncbi.nlm.nih.gov/geo/

Up-regulated or higher (332):
THBS1, MCM6, RLN2, H19, CCDC88C, IER3, RRS1, FCMR, F12, MGP, MREG, VPS9D1-AS1, RNA28S5, METTL1, MLKL, MCM3, SOX3, RET, IRS1, NEIL2, ASNSD1, OLFM1, GARS1, CENPM, IPO4,
EEIG1, BARD1, PRC1, FLNB, UCK2, TIMM8A, IMPDH2, NT5C2, PHLDA1, RERG, SULF1, UNG, FANCG, LYSMD2, XRCC3, DLEU1, GEMIN4, PFDN6, EIF1, PDCD2L, CTSD, UHRF1, WDR12, CAV1, DKK1,
GPD1L, CAP2, ATAD2, IL17RB, KLF4, LYAR, MARS1, THSD4, RAB30, ZNF239, NETO2, ALKBH2, RPL13, PFAS, PSPH, E2F2, SLC2A1, NAV2, ADISSP, ELOVL2, GPC6, ADCY3, CKS1B, IRX2, GPATCH4,
CENPW, THOC5, ATP5MC1, UGT2B17, SLC3A2, KICS2, SLC18B1, PEX11A, SKA3, UBE2T, ITPRID2, SLC7A1, POC1B, KNTC1, DEPTOR, MYOF, CCNB2, MTHFD1, KCNK15, MOCOS, CALCR, SUSD3, SLC39A6, ADCY9, TIPARP,
TRAP1, MYEOV, TYMS, RNASEH2A, STC2, SNORA61, POLE2, ADAMTS9, PAM16, SERPINA3, EXOSC5, KRT15, VRK1, PKMYT1, PRSS23, SLC27A2, CDC45, TRIP13, CMSS1, SGK1, UGT2B15, WARS1, RASGRP1, AGPAT5, CYP26B1,
SLC25A19, UTP4, CHEK1, NRIP1, TOP2A, NXT1, IGFBP4, SYTL5, PRPH, DPYSL4, HPRT1, POLA2, FKBP4, CD44, NUP107, EPRS1, RFC4, MTHFD1L, SIAH2, MTHFD2, TEDC2, KIFC1, ACACB, CELSR2, GMNN,
EBPL, GPR68, TST, GINS3, BEX2, RAB31, GINS2, VGF, SRPRB, COA7, CEBPG, NOP16, CDT1, ASNS, PRR32, FHL1, PRIM1, PUS7, CISH, POGLUT1, DOK7, PKIB, NDUFAF2, PRAG1, ABCE1,
NCAPG, POLD2, HEY2, LOC81691, NPM3, SFXN2, GLA, B3GALNT1, MPPED2, SNHG1, TFF1, KRT13, ADM, ULBP1, CHAF1B, KCNK6, IRS2, ISG20, CD320, PATE3, CENPN, MICB, RAMP3, SLC35D4, FEN1,
TWNK, AP4B1, DDX21, SNORA67, AIMP2, MED13L, DONSON, EPS15L1, GFRA1, RPP40, PCP4, FOXC1, SLC7A5, GALNT4, DDX10, IGSF5, ASF1B, TSKU, PPRC1, FGD3, XPOT, CA2, BCS1L, CDCA5, NIFK,
TRMT1, TRIM8, EGLN2, C1QTNF6, MCM2, CA12, HMGB2, EXOSC2, RRM2, SLC22A5, MCM5, FAM86C2P, LARS1, XBP1, IMPA2, POC1A, CKLF, RAD51AP1, MCM4, TSEN2, RSL1D1, PNP, HRK, HSPB8, RPS7,
CENPK, YARS1, PLK4, ENOPH1, TPD52L1, MELK, BYSL, MYB, ELP2, APRT, FJX1, TTF2, CTPS1, CARD19, SARS1, MAPKAPK3, MCM7, SLC26A2, GREB1, HIRIP3, NIP7, RPL29, CUEDC1, CEP55, CXCL12,
TIMELESS, DSCC1, HAUS7, NR2C2AP, IGF1R, SNHG15, DNAJB9, ITPK1, FOS, SDF2L1, UGCG, NEMP1, DKC1, BOP1, DARS2, PCK2, IFRD2, RMI2, DDX55, HERC6, NADSYN1, DDIAS, NAB2, SLC35F2, MAP6D1,
OIP5, ANKRD33, NME1, DTL, ADCY1, TACC3, MYC, SNHG17, FAM216A, RAPGEFL1, PGR, DDIT3, SPINK4, MCM10, PUM3, MRPL24, CHCHD10, BCYRN1, AUNIP, TPBG, TK1, RPF2, ARL14EP, NOLC1, BOD1,
FANCI, NHERF1, SLC1A5, PPAT, NUPR1, EXOSC8, AP1S2

Down-regulated or lower (268):
ABCC3, ABCC5, ABHD12, ACAA2, ACAD11, ACKR3, ACSL1, ADIRF, ADTRP, ALDH3A1, ALDH4A1, AMTN, ANXA2P1, ANXA3, ARFGEF3, ARID5B, ARNT2, ARPIN, ATP2A3, ATP2B1-AS1, B3GALT4, BATF, BCAS1, BCAS3, BCL2L1,
BCL3, BCL6, BIK, BMF, BORCS7, C1orf115, CA5B, CAMK2N1, CAPN1, CBX6, CCDC83, CCNO, CD24, CD9, CDC50A, CEACAM5, CEACAM6, CEACAM7, CEBPD, CGN, CGNL1, CITED2, CLDN3, CMYA5, CNN3,
COBLL1, COL9A2, CORO1B, CRABP2, CRACR2B, CREB3L2, CREB3L4, CSRNP1, CSRP1, CTF1, CTNND2, CYB5R1, CYP1A1, CYP1A2, CYSRT1, DAB2, DHCR24, DHRS3, DRAM1, ECH1, EFHD1, EFNA1, EFNB3, ELF3, EMP1,
ENC1, EPAS1, EPB41L5, EPS8, ERMP1, ERP27, ESYT2, FAM174B, FASN, FOXN3, FOXN4, FRAS1, FZD2, GABBR2, GCHFR, GDPD3, GLIPR2, GNG5, GOLGB1, GPR160, GRHL3, GSTM1, HDGFL3, HELZ2, HERC3,
HES1, HID1, HILPDA, HIVEP1, HK2, HOPX, HOXC13, HPS3, ID2, ID3, IDH2, IDI1, IGFBP3, IGSF3, IL1R1, IL4R, INHBB, IQCN, IQSEC1, IRF2BPL, ITGAV, JUNB, KCNJ13, KHNYN, KIAA0513,
KIF1A, KLHL24, KRT7, KRT80, KRT81, KRT86, KTN1, LIMA1, LIMCH1, LITAF, LMCD1, LOC283070, LOC644936, LRP10, LSM14A, MAOA, MAPK3, MARCKS, MCCC1, MIMS2, MPZL2, MSX2, MT1F, MYH9, MYO1B,
MYO6, NCAM2, NDRG1, NECTIN3, NFKBIA, NYNRIN, P2RX4, PACS1, PALLD, PDS5B, PEPD, PGRMC2, PINK1, PITPNM1, PLA2G10, PLEKHF2, PLEKHG6, PLK2, PLPPR2, PLXNB1, PNPLA2, PPFIBP2, PPL, PREX1, PRKCH,
PRRT3, PRSS22, PRSS8, PSCA, PTGER4, PTMS, PTPN13, PXN, RAB15, RAB26, RABAC1, RABEP2, RAP1GAP, RASD1, RASEF, RCAN1, RFTN1, RHBDF1, RIPOR3, RND1, RND3, RNF144B, RNY3, ROGDI, RPRM,
S100A11, S1PR3, SALL4, SASH1, SCNN1A, SELENBP1, SGSH, SH3BP4, SH3RF1, SH3YL1, SIX4, SLC12A2, SLC22A23, SLC2A6, SLC31A2, SLC35C1, SLC39A10, SLC44A2, SLC44A3, SMAD3, SMYD3, SOX4, SP2, SPDEF, SPIRE2,
SPRY1, SRARP, ST3GAL1, ST6GALNAC6, SUN2, SUSD6, SYCP2, SYNJ2BP, TACSTD2, TBC1D2, TBX2, TGFB2, TGFB3, TLE1, TM4SF1, TMEM132A, TMEM135, TMPRSS2, TNFRSF11B, TNFRSF12A, TNS3, TOP2B, TP53INP1, TRAFD1, TRAM2,
TSPAN9, TTYH3, TUBD1, UBL3, UGT1A6, UPK1A, UPK2, VAMP5, VASN, VPS54, WIPI1, WWC3, YPEL3, ZDHHC7, ZFP36L1, ZFP36L2, ZNF217, ZNF467
